Organism: Homo sapiens
Source: Enrichr library LINCS L1000 Chem Pert
Set type: genes differentially expressed after treatment with a drug or compound
Resource: https://clue.io/

Up-regulated or higher (93):
COL5A2, HTRA1, TF, FABP4, PERP, PTGDS, SPON2, SEPTIN6, ALDH5A1, LOC100272216, CFD, SULF1, TRA2A, ALOX5, HLA-DQA1, LAMP3, XIST, SELENOP, ANKRD36B, CTTN, ITM2C, COL11A1, C1S, PROS1, VWF,
IGFBP3, DKK3, C1R, TRBC1, CHAC1, HOXA5, QPRT, RGS16, SDC2, SLIT2, SERPING1, BACE2, HLA-DPB1, GUK1, RARRES2, IL1R1, ACKR1, GUCY1A1, SH2D1A, EGFL6, CD3D, MEIS1, CXCL13, PTPRC, ADH1B,
LTBP1, ASPN, HLA-DPA1, CFH, A2M, CKLF, FBLN1, COL4A5, LGALS3BP, CIB1, ABCG1, GPNMB, STC1, COL15A1, TYROBP, GPX3, PLVAP, PTN, HLA-DQB1, PTGS1, ME1, TPGS2, ANGPTL2, DHRS2, ID3,
COL3A1, CADM1, CETN2, SELENOW, FMO2, SPARCL1, MXRA5, ATF3, TMSB15A, NDUFB2, RGS5, SERPINA5, SERPINF1, HGF, FRZB, RBP4, CP, MFAP4

Down-regulated or lower (90):
- MAFF (MAF bZIP transcription factor F)
- PPP1CC (protein phosphatase 1 catalytic subunit gamma)
- TIMM9 (translocase of inner mitochondrial membrane 9)
- BAG3 (BAG cochaperone 3)
- SOX9 (SRY-box transcription factor 9)
- RPS4Y1 (ribosomal protein S4 Y-linked 1)
- FOSL1 (FOS like 1, AP-1 transcription factor subunit)
- TRAM2 (translocation associated membrane protein 2)
- BHLHE40 (basic helix-loop-helix family member e40)
- DUSP5 (dual specificity phosphatase 5)
- AHNAK (AHNAK nucleoprotein)
- MYO10 (myosin X)
- CDKN1A (cyclin dependent kinase inhibitor 1A)
- VAPA (VAMP associated protein A)
- CCNB2 (cyclin B2)
- TXLNA (taxilin alpha)
- TOP2A (DNA topoisomerase II alpha)
- DUSP4 (dual specificity phosphatase 4)
- USP1 (ubiquitin specific peptidase 1)
- UGCG (UDP-glucose ceramide glucosyltransferase)
- LASP1 (LIM and SH3 protein 1)
- UBE2S (ubiquitin conjugating enzyme E2 S)
- TPX2 (TPX2 microtubule nucleation factor)
- ATP1A1 (ATPase Na+/K+ transporting subunit alpha 1)
- YWHAE (tyrosine 3-monooxygenase/tryptophan 5-monooxygenase activation protein epsilon)
- TNPO1 (transportin 1)
- PUF60 (poly(U) binding splicing factor 60)
- CCDC85B (coiled-coil domain containing 85B)
- CCNA2 (cyclin A2)
- CRK (CRK proto-oncogene, adaptor protein)
- NPY1R (neuropeptide Y receptor Y1)
- CDC25B (cell division cycle 25B)
- YTHDF1 (YTH N6-methyladenosine RNA binding protein F1)
- CST1 (cystatin SN)
- CDK1 (cyclin dependent kinase 1)
- HSPA8 (heat shock protein family A (Hsp70) member 8)
- TMPO (thymopoietin)
- SRSF5 (serine and arginine rich splicing factor 5)
- CDC20 (cell division cycle 20)
- PCNA (proliferating cell nuclear antigen)
- MCM3 (minichromosome maintenance complex component 3)
- SLC16A3 (solute carrier family 16 member 3)
- PTX3 (pentraxin 3)
- CLTC (clathrin heavy chain)
- DNMBP (dynamin binding protein)
- MCL1 (MCL1 apoptosis regulator, BCL2 family member)
- TIPARP (TCDD inducible poly(ADP-ribose) polymerase)
- MRPS30 (mitochondrial ribosomal protein S30)
- MYBPC1 (myosin binding protein C1)
- VCAN (versican)
- HNRNPU (heterogeneous nuclear ribonucleoprotein U)
- SUV39H1 (SUV39H1 histone lysine methyltransferase)
- KLF4 (KLF transcription factor 4)
- EEF1D (eukaryotic translation elongation factor 1 delta)
- S100A7 (S100 calcium binding protein A7)
- PTP4A1 (protein tyrosine phosphatase 4A1)
- SNRNP40 (small nuclear ribonucleoprotein U5 subunit 40)
- LBR (lamin B receptor)
- ARF6 (ARF GTPase 6)
- TBL1XR1 (TBL1X/Y related 1)
- DUSP6 (dual specificity phosphatase 6)
- BUB1 (BUB1 mitotic checkpoint serine/threonine kinase)
- FZD7 (frizzled class receptor 7)
- H1-0 (H1.0 linker histone)
- DNAJB1 (DnaJ heat shock protein family (Hsp40) member B1)
- PLK2 (polo like kinase 2)
- EIF5A (eukaryotic translation initiation factor 5A)
- ATP1B1 (ATPase Na+/K+ transporting subunit beta 1)
- SPP1 (secreted phosphoprotein 1)
- CDC42EP3 (CDC42 effector protein 3)
- ADRB2 (adrenoceptor beta 2)
- RAD23B (RAD23 nucleotide excision repair protein B)
- USP7 (ubiquitin specific peptidase 7)
- RAE1 (ribonucleic acid export 1)
- MARCKS (myristoylated alanine rich protein kinase C substrate)
- JADE2 (jade family PHD finger 2)
- RNPS1 (RNA binding protein with serine rich domain 1)
- PLAC8 (placenta associated 8)
- PDE4B (phosphodiesterase 4B)
- G3BP1 (G3BP stress granule assembly factor 1)
- UBE2C (ubiquitin conjugating enzyme E2 C)
- TM4SF1 (transmembrane 4 L six family member 1)
- FBL (fibrillarin rRNA 2'-O-methyltransferase)
- LMNB1 (lamin B1)
- KIF20A (kinesin family member 20A)
- ITGA6 (integrin subunit alpha 6)
- RPS11 (ribosomal protein S11)
- MKI67 (marker of proliferation Ki-67)
- NOTCH2 (notch receptor 2)
- NET1 (neuroepithelial cell transforming 1)

Gene set: LJP006 MDAMB231 24H-CGP-60474-10
